CRCGN016_MCF10A.TP53.M_24H:C11
Homo sapiens, Harmonizome dataset Carcinogenome Chemical Perturbation Carcinogenicity Signatures

pcb126 with tbt perturbation at 24 h in MCF10A.TP53.M (Carcinogenome)

Set type: small molecule perturbation
Association: gene-small molecule perturbation associations by differential expression of gene following small molecule perturbation
Measurement: gene expression by L1000 assay

Increased expression (11):
- MAMLD1 (mastermind like domain containing 1)
- TLR4 (toll like receptor 4)
- TCEA2 (transcription elongation factor A2)
- TBPL1 (TATA-box binding protein like 1)
- DENND2D (DENN domain containing 2D)
- TPD52L2 (TPD52 like 2)
- CCDC85B (coiled-coil domain containing 85B)
- GPATCH8 (G-patch domain containing 8)
- HDGFL3 (HDGF like 3)
- COA3 (cytochrome c oxidase assembly factor 3)
- GPN1 (GPN-loop GTPase 1)

Decreased expression (10):
RPIA, TNIP1, SCYL3, ANKRD10, CLPX, MALT1, MGLL, SPRY4, SLC7A5, COTL1
